# E2F1 (DataSet_03_373)

Organism: Homo sapiens
Source: KnockTF
Method: differential expression after knockdown or knockout of a transcription factor or cofactor; direction is not given

Most changed genes, in the source's order (500):
DEFA1B, SNORA74A, FCN1, MMP9, CAMP, LTF, MMP8, HP, RNASE2, S100A12, FAM25C, ALDH1A2, CYCSP52, TERC, LST1, SYTL4, ZNF347, TSPAN13, DDC, RHOXF2B, ZNF845, IL17D, LMTK3, ZNF137P, SCARNA9,
ZNF836, CLUL1, SRGN, ZNF860, DTWD2, EIF4EBP3, SCARNA5, MPO, ANGPTL2, ATRN, DBIL5P, FAM25G, C20orf141, ZNF765, POLR3F, SLC2A3, ZNF813, LYZ, ARSB, UFSP2, CA13, CMTM2, FLG, SHBG, CASK,
TMCC3, SCEL, GNA15, ADAMTSL5, RLF, ZNF345, GPATCH3, HERC6, RAVER2, EBI3, CD74, LYPD5, CYP1B1, NUFIP1, SERINC5, DDX28, TRAM2, FASTKD5, CD177, SLC30A1, RASGEF1C, SNAI3, MYLK, CFLAR, MRPL45,
MIER3, CSF3R, FAM174B, ACOT2, GYPA, CAPN5, DYRK1B, COX7A1, S100A9, DPEP1, RIPK4, CA4, FKBP1AP1, FES, PLA2G4A, MYPOP, AKR1C1, MSMB, TMEM150A, STYX, TFEB, LRRC14, LENEP, ZNF32, ZNRF2,
MEX3A, COX6B2, DYRK2, PIP5K1C, LOXL4, ANPEP, SGMS2, DOCK5, UCK2, E2F8, SYNC, HOXA6, LPIN3, THRA, CAMKK1, FMNL2, LRRC37BP1, RPH3AL, KDM1A, AGBL2, APPBP2, CEACAM3, TAL2, PLEK, NHLRC3,
FAM171A1, SPARC, SNAPC1, RNGTT, CXCL12, RGL2, ZRSR2, TAPBPL, STRAP, CHTF8, PMS2P5, GRHPR, FRAT2, GPR63, RASIP1, BEND7, MBNL1, WDR1, POLA2, RPS6KC1, DKC1, PRR5-ARHGAP8, HOXC5, LIPJ, SMTNL2,
SRD5A3, PPP2R5B, TLN2, POLDIP2, MMGT1, IL18, CD300LF, CENPI, AMMECR1L, YAP1, CEBPA, TRIM34, PRPS1, AMMECR1, TTYH2, DPYD, KDM4D, PRG3, IL15, ZNF391, NUBPL, TMEM278, PRKAR1A, DEPDC7, SNORA53,
FGF11, RTN3, EXOSC3, CCDC71, RNF214, ARL4C, LRG1, CLK4, TUSC1, WDR49, MEIG1, IFNA13, UBA2, MYL12A, HGD, CYP3A7, LUC7L3, RAD21, NUDT3, GSDMB, CNOT6L, ZNF83, TSHZ1, ZNF77, GFOD2,
KLK9, LCA5, DOCK1, BCAR3, VCL, GPATCH2, PHLDA1, CREG2, MC1R, CITED1, CPEB4, SP5, POLR2J2, MPPE1, PHF2, PIGB, UBR3, FAM81A, TOP1, ENDOD1, COG7, TNRC18, FOXM1, MTDH, SAA1,
CCDC117, CORO1A, S100A8, ELL3, HIGD1B, ITGB8, FAM171B, PYGM, GMPPB, PIWIL1, TP53, PRKACB, SFTA1P, TUBA1C, FAM157B, TMEM41A, RAD23B, FIGN, UOX, IFT27, OTUD7B, NDUFA8, ZNF205, USP49, FILIP1L,
RGS9, KCTD2, ZFP37, HES7, MBP, OMP, TRMT61B, HIF3A, ABCB10, BCL7A, NBEA, MX2, ITGB2, DUSP22, LCP2, TTPAL, IGSF3, VGLL1, PRH2, COL6A4P2, ZKSCAN5, HOXD11, XPO6, HOMER1, MAL2,
BCL9, ATP6V1C2, EIF4A1, COL10A1, TRIB1, TRIM65, SLC25A44, TUBGCP5, ZKSCAN2, PWP2, RNPEPL1, ZNF771, SOS1, GPNMB, RNF183, PLA2G1B, RAB38, ZFAND5, B4GALT7, SPRY4, ARHGEF37, EIF2AK1, CATSPER2, WDR37, NDUFS8,
WNT7A, ANKS1A, CTSB, ULK4, UNKL, RFC2, PDPR, C14orf132, LAS1L, SRM, ZNF296, VPS36, ZNF358, SND1, BTK, CRYBA1, HIPK3, IRX4, SFXN1, RAB3D, PRDM11, VASN, API5, ZNRF3, FKBP10,
PCBD1, ZNF675, PGM5, IER3IP1, GNPTAB, ABCG1, CCL28, SPANXB1, TTC31, ACADVL, PAQR3, IGFL3, MEG8, CSAG2, TP53RK, ZMAT3, KCNK5, PPP1R3G, TIMM22, JDP2, CTSA, GRIK5, NAIP, AFTPH, ATAT1,
SCLT1, HSD17B1, ASAP3, CA6, DNAJC5B, ADAM18, FCAR, SLIRP-OT1, XAGE1A, XAGE1B, SF3A2, ARHGAP31, DLX4, SGK1, GPC2, GPHN, ELAC2, ATP6V1G1, NPTXR, PNRC2, SP8, SYNPO, POLE3, ZNF784, CCNF,
GCC1, MTHFSD, STK39, PARP11, CDS1, AURKB, F3, PSMG1, CXCL17, UBD, ECSCR, DLX1, IL17RB, ZNF785, TFRC, EIF3J, UPF2, ZNF646, FNTB, OASL, FOXRED2, HDHD3, LIMA1, MEA1, PLEKHO1,
PROC, WBP11, SYT7, ACAP1, ARHGEF35, ZNF429, ANKRA2, KHK, ANO2, TOMM20, ELMO3, NT5DC2, CYP4V2, INPP4B, SATB1, RRAS, IKZF4, TTYH1, HLA-DMB, SPRR2F, ARHGAP18, CRNKL1, IKZF5, ACTN1, CPSF7,
FAM107B, KLHL15, RPL7L1, TAF3, DES, RUNX1, KCTD11, RTN2, PCDHGB7, SH2D5, MTMR12, PPT1, GALNT10, SLC39A1, TMC6, ZBTB44, ZNF121, GALNTL5, PLXDC2, NAPSB, KIAA1755, ATP6V1G3, BFSP2, FPR2, WBP2NL,
PSG7, HBD, KCNJ18, GAGE2E, ATP8B2, C21orf91, SCHIP1, ZNF256, RIN2, VPS54, FBXO2, RPS3A, HOXC4, SLCO1B3, CREB3L3, PKD1P1, ZNF587, FAM53A, RPL13AP20, TNNI3, IFI44, PPARA, BICD2, CSNK1A1, OLFM4,
DDX46, AK1, PTPRN, ARL6IP1, PPARD, VPS8, RGL3, KANK4, FAM131A, ZNF862, TDRD3, PDE12, TNFRSF12A, STRADB, CDYL2, SLC22A1, GABARAPL3, PODNL1, RAB5C, SLC20A2, CYLD, JTB, MXRA8, WDR74, KIF14
